Organism: Homo sapiens
Source: Harmonizome dataset LINCS L1000 CMAP Signatures of Differentially Expressed Genes for Small Molecules
Set type: small molecule perturbation
Association: gene-small molecule associations by differential expression of gene following small molecule perturbation
Measurement: gene expression by L1000 assay

Increased expression (103):
1060P11.3 ADM ARHGEF2 ASNS ATF3 ATF4 ATP6V1D BIK BIRC3 BRD2 CCN1 CCNB1IP1 CDKN1A CHAC1 CHD1 CLK4 COMP CRY1 CTH CYLD DDIT3 DICER1 DNAJB9 DUSP1 DUSP10
DYRK3 EGR1 EGR3 EIF2AK3 EIF5 ETS1 FCMR FHL2 FOSB GADD45B GATA2 GCH1 GPER1 GREM1 H1-2 H2BC12 HERPUD1 HES1 HMOX1 HSPA6 IER2 IER5 IFI27 IFRD1 IL1R2
ISG20 IVNS1ABP JUNB KDM3A KDM5A KLF4 KRT14 LTF MAFF MAP1LC3B MAPKAPK2 MFAP5 MIR22HG MMP9 MYC NFKBIE NPC1 NR4A3 NUP58 NUP98 NUPR1 ODC1 PDGFA PMAIP1 PPP1R15A
RAB9A RELB RIOK3 RNMT RRAGD RSRC2 RUBCNL RYBP SAT1 SCG5 SCYL3 SDCBP SERPINB2 SERTAD2 SLC19A2 SNAI2 SNHG32 SOCS2 SQSTM1 SRSF7 TNFAIP3 TNPO1 TRA2A TUFT1 VEGFA
XBP1 ZFP36 ZNF410

Decreased expression (72):
A2M ADD3 AKR1C3 AKR7A2 ALDH1A3 ARHGEF6 B3GNT1 BEX1 C1GALT1C1 CALM3 CAMK2N1 CCNA2 CDK1 CDK14 CFI COL5A2 CTSC DHRS3 DKK3 DLGAP5 DNM1 DPYD DPYSL2 DPYSL3 DUSP4
EFEMP1 EPHA3 F2R FAM3C FBLN1 FGFR3 GOLM1 GPM6A HMGB3 HOPX HPGD HS3ST1 ID1 KIF20A LIPA LTBP1 MAGEA3 MAOA MAP3K5 NEBL NES NME4 NR2F1 OLFM4 PAM
PBX1 PEBP1 PFN2 PLCB1 PPARG PSIP1 PTPRZ1 RPS11 SCARB2 SELENOP SLC2A4RG SMAD3 SNX10 SPARC STMN1 STUB1 TCEA2 TM4SF1 TMEM100 TNFSF10 WNT5A WWTR1

Gene set: BRD-K99252563_QL-XII-47_A375_24_h_1.11_um
